Screen: Cell-essential genes in TE-10
Species: Homo sapiens
Database: BioGRID ORCS
Description: Genes with a Scaled Bayesian Factor (BF) greater than 0 were identified as fitness genes (hits) for this cell line in this CRISPR screen. The modified BAGEL analysis computed gene-level BFs by the sgRNAs by averaging them instead of summing them. A 5% FDR threshold was used.
Cells: TE-10 (Esophageal Squamous Cell Carcinoma Cell Line)
Setup: Timecourse, 14 Days
Phenotype: cell proliferation
Library: Human CRISPR Library v.1.1 (CRISPRn, knockout, Cas9)
Format: Pool, negative selection
Genes scored: 17995
Analysis: BAGEL
Hit criterion: Score.1 (Bayes Factor) > 0.0
Study: Behan FM (2019), PMID 30971826

Hits (1211):
YARS1, WEE1, VCP, UBE2I, SNRPG, SNRPF, SNRPE, SNRPD1, SNRPA1, SF3B6, RPS3, RPS29, RPS28, RPS23, RPS18, RPS15, RPS14, RPL5, RPL31, RPL30, RPL23, RPL18A, PRPF38A, POLR2B, POLD1,
PHB1, PFDN6, NPIPA5, NDUFC2-KCTD14, NAA38, MAD2L1, LSM5, LSM2, KIF11, HMGCS1, H2BC7, ERH, EIF1AX, DARS1, BANF1, AURKB, CCT6A, DHDDS, SNRPD3, WDR33, NCBP2, RPA3, ISCU, PRPF19, HNRNPK,
SF3A3, NSF, SBDS, SMU1, SARS1, SNU13, TOP2A, CDC27, WDR77, NARS1, RPL11, DYNC1I2, MED6, PSMC5, PSMB3, RPL13, INTS11, SRSF3, MED11, BIRC5, SNRPB2, TRAPPC3, GTPBP4, DTL, LRR1,
PSMA2, INTS4, CDK1, PHGR1, YJU2, DKC1, BRF2, PLK1, UBL5, UBA52, RPL34, CTDP1, RAN, LSM7, CDK9, CLP1, TXNL4B, H2BC3, RPS8, RPA1, ABCE1, CDC16, MAT2A, PKMYT1, ACTR10,
RPL8, POLR2A, RPL12, TSLIG1, PRPF4, SF3B3, LTO1, POLR3A, EIF3I, ECD, GTF2E1, SACM1L, DDB1, CCT8, PCNA, GTF2B, RPL21, ATP6V0C, RPS19, KARS1, RPS20, RUVBL2, DDX47, RPS4X, TSR2,
PSMA1, RPS7, RBMX, PRELID3B, BUD23, TXNL4A, CHMP2A, MED31, RBM39, RPL6, SAP30BP, VPS28, LARS1, KIF23, DUT, RPS21, PUF60, RCL1, NOP58, SF1, RPL36, MAK16, UPF2, PRPF40A, POLR2G,
NUP160, KIN, EIF3B, SPC24, DDX49, RRM1, SSU72, CPSF3, EIF4E, NEDD8, PRPF8, RPL10A, DTYMK, RPS24, SAE1, RPL37A, ALYREF, RPL14, HAUS3, KAT8, PAFAH1B1, POLR2D, LSM3, PPIL1, PAK1IP1,
RPS11, COPS5, EIF2S1, LONP1, GPN2, POLR2E, MARS1, RPL3, CSE1L, DDX56, CCND1, TICRR, NAPA, MED14, EXOSC9, RPL15, XRCC6, PSMD6, RPL26, SPOUT1, SPC25, LSM4, METTL16, EIF6, XAB2,
RIOK1, GSPT1, COPB1, PRELID1, RPS15A, U2AF1, ATP6V1B2, KRTAP5-10, PSMB4, HAUS1, RGPD6, SNRNP35, SF3B5, CHEK1, NAA50, RPP30, CENPW, PRC1, EIF2B4, DAD1, DHFR, PFDN2, TOMM22, GGPS1, CENPM,
CFAP298, URI1, PHB2, CDC42, EIF4A3, UBA1, LUC7L3, POLR3B, RRN3, POLR1B, CCT2, KRTAP5-7, ATP6V0D1, SNAPC2, COX7B, CIAO3, SNW1, RPL24, CDC123, PSMD14, TONSL, TTC27, NIFK, PSMD12, POLR3F,
TUT1, MTREX, RSL1D1, ARIH1, DDX20, SF3B4, RHEB, UXT, SNRPD2, COPA, ANAPC10, CKAP5, ATP6V1E1, EFTUD2, BUB3, SDE2, CDC23, AP2S1, PSMC6, UBTF, SKP1, POLR2C, RACK1, CARS1, RIOK2,
SYMPK, RPL27A, AK6, RPL19, NCBP1, ANAPC1, COPB2, PSMA3, VARS1, RBBP4, GINS1, RPAP1, SNAPC3, ORC6, DNM2, NUTF2, CRCP, RRM2, SART3, H2BC4, DHX9, TYMS, RPS13, TOP1, ABCB7,
RPL38, POLR2L, SUPT6H, PPP1CB, RABGGTB, NUDT21, PPP3CB, PSMB5, DHX15, UTP15, RPF2, INTS9, IMP3, CDC7, RFC5, WDR1, BCAS2, SCFD1, RAD51, POLR1C, PPAN, QARS1, RCC1, MED4, PSMB7,
CHAF1B, GTF2F2, RPS5, MBD3L3, CWC22, TUBG1, TNPO3, DYNLRB1, IGBP1, POLR1F, GINS2, NOP16, VPS25, HCFC1, UGT1A5, NAA10, NUF2, RPS9, RRP1, NAT10, MED20, NIP7, TANGO6, SEC61G, RPS6,
CACNG3, CLNS1A, SNAPC4, RSL24D1, SF3B2, NOL6, SMC6, TIPIN, NEDD1, RPL13A, MRPL48, VIRMA, CCT4, EPRS1, MDN1, WDR3, WDR75, ATP5F1C, RAD17, DDX10, POTEI, RARS1, SOX2, SRSF2, DHFR2,
CCNH, DCTN5, SF3A1, TAMM41, TRMT112, PSMB6, SRSF7, SMC5, TBCA, PDRG1, SNRNP40, NUP98, PMF1, KRTAP5-11, NRF1, NHP2, POLR2F, ATP1A1, GNL3, PRPF38B, NSL1, PSMA6, POLA1, NVL, USP39,
MZT1, ATP6V1D, WARS1, POMP, NOL10, COPZ1, SDAD1, ARL2, PSMA7, ABT1, MCM6, ATP6V1F, EIF3C, USPL1, GTF2H1, PREB, GRPEL1, LCE1A, RPP38, COX19, U2AF2, RRP12, ATP6V1A, CDK7, RPL29,
RPP21, BARD1, SLU7, MCM3AP, RPS16, EMC1, UBB, EIF3A, RPS27A, ALG11, BET1, ISG20L2, FAM133A, MED28, PPP2CA, MCL1, FARSB, H2AC14, NUP93, CCT3, EEF1A1, IQCB1, SNRNP70, POLE2, SNRNP25,
MYC, COCH, RPL18, MAGOH, TIMM17A, THOC7, RPSA, KPNB1, SUPT16H, PSMC4, SLC4A7, PPIL2, ILF2, STXBP3, SCD, HAUS6, RPL17, MRPL45, MRTO4, GTF2H2, RPL4, EIF2S3, GINS4, MCMDC2, RNPS1,
CDC20, SF3A2, H2BC15, ZNF705G, POLR2H, CDC37, GRB2, BYSL, RPS12, DDX18, NOC2L, GYPE, DDX59, EXOSC2, NPLOC4, CTNNBL1, HAUS4, FTSJ3, RRP15, DPH3, ATP6V1G1, FIS1, EIF2B2, RBX1, PWP2,
TOMM40, HAUS7, TUBA1C, XPO1, NSMCE2, EEF2, BUD31, CDC5L, RTF2, TTK, TRIAP1, ERLN, ANAPC4, H2BC9, TXN, NCAPD2, PPP1R12A, EIF2B3, CDCA8, COPE, PSG2, MFAP1, MRPS10, ANKMY2, PRKAG2,
RPS2, FBXO5, ICE2, PCID2, SRP19, DDX39B, XRCC5, TRNT1, PSMD1, ATP5PD, NUBP1, RPA2, PLA2G10, KRTAP9-4, YRDC, PSMA5, MRPL32, TIMM23, XRN2, CDC45, UBA2, RPAP3, FIP1L1, RBMX2, RAD21,
NMD3, DHX16, SSB, MRPL11, KRTAP5-6, CENPI, TMEM41B, IFNA21, PPA1, HSBP1L1, MPHOSPH10, DNAJC17, ATP5F1D, RPLP0, RBM22, SPCS3, HARS1, SRP54, MRPS5, SPANXN4, GEMIN5, CINP, PSMA4, SRSF1, CFAP47,
RAC1, YKT6, FDPS, PPP1R11, EIF2S2, GARS1, DDX3X, MCM2, RBM14, WDR46, TSG101, YAE1, GMPS, ZNF705D, RPAP2, GTF2A2, DAP3, ANKLE2, BMS1, HSPA5, SUPT5H, RBBP6, HNRNPL, PWP1, RMP64,
GTF2H2C, PHAX, CSTF1, ACTL6A, GOSR2, RNF24, GEMIN8, ZNF585B, PAM16, USP5, CDC6, EIF3G, BNIP3, COX17, SAMM50, PRMT1, COPS2, NAA15, PSMD3, CCT7, URB2, FSAF1, CENPE, MAJIN, MVK,
KANSL2, TMA7, PMPCA, IFNA4, ZNHIT6, SKAP2, TACC3, ISY1, CAB39, IPO7, RPL7A, KLF16, HCCS, RRP9, RPP14, NFS1, PNPT1, RGS13, MCM7, CPSF2, PSMC3, UTP4, NSA2, CUL3, CCNK,
MRPL34, FARSA, RPP40, DDX52, MEIG1, LYRM4, DDX21, RCOR1, MTBP, ANAPC2, ARL1, ARCN1, COPS8, KANSL3, SNAPC1, MED7, EXOSC3, BCL2L2-PABPN1, NUCB2, NDC80, ESPL1, POLD2, ARF4, POP4, CDT1,
GFPT1, MAD2L2, RAP1GDS1, SENP6, ATP5MJ, PDCD11, SMC3, DBR1, NUP43, RPL35A, AGR3, MPHOSPH6, PNISR, DHX37, UTP6, IFT88, ATP6V1H, INCENP, CCR4, FCF1, NELFCD, EIF1, MED17, SRCAP, ISCA1,
DIMT1, ELP2, AAMP, COX7C, UQCRFS1, TTI1, DYNC1H1, GPKOW, SOD1, TPR, SNRNP200, UFD1, EIF5A, UGT1A8, MAP2K4, PSMG4, HAUS2, TOMM20, POLR3K, EXOSC1, SRP68, WDR43, CEP126, DEFB129, OPA1,
RPL7, RPL32, SIN3A, EXOSC4, USP46, TIMM44, PRMT5, PRPF39, RBBP5, RFC1, EMC7, UTP11, ABCF1, PCYT1A, HYPK, UBE2V1, RPF1, DEFB4A, THG1L, GNL2, PSMB1, FAM32A, NDUFS2, PFDN1, SLC25A40,
EIF5, CTCF, HSPA8, PALM2AKAP2, TCOF1, SPDL1, HYAL4, KIF18A, PISD, UBA3, NUP214, DDX54, NOP10, RPL35, RFT1, MEPCE, GET3, DR1, CRIPT, LSM6, MED27, UTP25, RBM18, POLR2K, RPL23A,
TARS1, ERGIC2, LIN52, ZPR1, MRPL39, MRPS21, DNAJA1, FAM86B1, KPNA4, EIF3M, EFNB2, TUBGCP3, MAX, TFRC, POP1, GPN1, RPL27, RFC3, GPS1, MED10, CENPA, FBL, PPIL4, SEH1L, RINT1,
TNP1, RNMT, INTS8, VPS50, CDC73, NSMCE3, TSEN54, ELAC2, ARPC4, RAMAC, UBE2D3, RABGGTA, SNAPC5, MMS22L, RPL7L1, U2SURP, DEFB125, RANBP2, EXOSC8, MRPL36, DDOST, SAP18, YBX1, NEMP2, TTI2,
GEMIN6, KRTAP4-11, MAP1LC3B, YEATS4, HAUS8, SMC1A, EIF3D, BST1, POP5, UBE2L3, KRTAP5-3, ANAPC11, POLR2I, GEMIN7, RARS2, AURKA, TP53RK, FAM9B, PNPLA8, CHAF1A, PRKAG1, BUB1B, ARB2A, RANGAP1, GRWD1,
C14orf39, NDUFB3, PSMB2, 9142, RACGAP1, SRBD1, RNASEK, ATR, EIF3CL, TSLIG3B, TEX10, THOC2, SF3B1, AQR, PLK4, PDPK1, SKIC8, ATP5MG, KCTD9, NOP14, RPL39L, H2AJ, MGAT4A, DCTN3, EIF1AD,
NUP85, ZWINT, SRP9, SNIP1, DSN1, CHMP6, SAT2, BOLA3, AKIRIN2, MCPH1, PSMG3, ERVV-2, LAGE3, PRKRIP1, SUPV3L1, NOP9, EEF1G, GUK1, WDR5, MRPL41, SRSF5, CCDC82, GABPA, ERCC2, NFYC,
UTP23, AFG2A, ARHGAP11B, NOP2, STX18, EXOSC7, ING3, NPM1, VNN2, BCCIP, GPN3, INTS2, WDR70, TIMELESS, MRPL54, RNGTT, TTC1, ZNF222, TFIP11, RNF180, CAPZB, ANAPC5, ZNF823, ELMOD1, GEMIN4,
PPP1R7, TBL3, SURF6, TUBGCP2, SLC35B1, ISCA2, TRAPPC11, TPT1, BOP1, SBNO1, TRIM49D1, MED22, CD302, SNRNP27, ALG13, DENR, NSFL1C, HEATR1, AKR1C2, NUP133, UTP14A, SEC22A, NDUFAF5, CRKL, EEF2KMT,
PFDN4, RAD51C, MRPS11, ZNF207, VGLL3, DPP4, TPX2, PPP2R1B, MRPL23, SLFN12L, GTF3C2, NUP35, CIAO2B, ZBTB17, H2BC8, PLRG1, TUBGCP4, CIAO1, NOL12, ATP2A2, NUCKS1, WDR12, TTC19, IPO13, COMMD3,
RAB18, GTSE1, NSMCE1, NOC4L, IFITM3, EFL1, EIF2B5, SNRPB, MRPL16, CCDC148, PPP2R1A, SEC13, MED8, ZNF425, SMNDC1, CENPT, MRPS18C, STX4, NCAPH, ODF2L, TAF12, ZNF404, ELL, RAD9B, KPTN,
UBE2D2, SGO1, PCDHA8, SEC14L1, LPA, PPP2R2A, TXNL1, GALK2, ERCC3, SMC4, STRAP, ATP5MGL, NAE1, COA5, ARAP2, ATRIP, PIK3R3, RAB10, LRRC28, RALGPS1, UVRAG, POLD3, ABHD17B, MCM10, NRDC,
POLR3C, MAGED4B, KDM1A, SUCLA2, PGGT1B, TCEAL9, NFU1, NUP62, WDR36, KRTAP19-6, NDUFV1, KRTAP1-3, BRIX1, DMAC2, NCOR1, CCT5, IARS2, TMA16, MFN2, SNTA1, PMPCB, GPBP1L1, GNL3L, ZNG1A, POLE,
ZNF354A, PGAM4, SLBP, FAR2, CCDC73, PSMD13, GOT2, SCAP, S100A10, TGS1, RAE1, GSTM2, PELP1, DDX46, TMEM161B, POLR1H, USP30, POM121C, ZNF484, SPINK14, AATF, IMMT, NDUFAF6, RPLP2, FAM220A,
ZC3H8, ZNF91, LTF, PARP11, CTDNEP1, POLR2M, GTF2F1, SLC30A9, SRRT, ZNF593, VDAC2, RNASET2, CHCHD4, VN1R2, SPINT4, AHCTF1, DHX8, RBM28, IFI44L, RPLP1, NCKAP5L, IMP4, CCDC152, HACD4, SSX2,
ORC1, RBAK, NELFB, PSMD11, MROH9, CHERP, ZNF267, RAD52, MIS12, TYK2, VN1R1, TUBG2, CAMLG, H2AC19, TAF1A, SYS1, MMGT1, NDUFS5, CRNKL1, RNF113A, LILRA6, ANTXR1, MAGEC1, ANXA3, ZCCHC9,
DDX17, TARDBP, OCIAD1, PCF11, POLA2, HSPE1, FAM133B, ATF7IP, PDGFC, PCBP2, H2AC7, GTF2H4, LIG4, HNRNPA2B1, UQCRQ, RPL22, COPS3, EYS, GBF1, LTV1, PDCD7, NDUFB6, AFG3L2, ACAP2, CEP70,
ARPP19, VPS41, NUCLEOLIN, NCAPG, KRR1, RAD18, PANK1, UQCRB, TFAM, MIX23, LIN9, SRPRB, BORA, CLSPN, NSMCE4A, LLPH, UBE2NL, MBTPS1, DNLZ, NUP205, ELP4, RBM8A, CTR9, TINAG, PLGLB2,
HIKESHI, TRAPPC1, MRPS14, ADAR, IL36B, CCDC59, SNX1, SUGT1, HNRNPM, ACLY, CIAO2A, ACTR2, CHORDC1, LUC7L2, ATXN10, NARS2, FERMT3, NUP42, MORN2, YIPF4, DGCR8, ZNF564, CCNDBP1, CRIP3, THAP2,
RAB6A, ZNF69, S100A9, UBA5, PRR14L, USP37, AASDHPPT, METTL17, KRT1, TPRKB, ZNF175
